Genes Down-Regulated In Mouse Granule Cells Vs Basket Cells GSE101914
Mus musculus, Enrichr library HDSigDB Mouse 2021

Study: GSE101914
Set type: gene signatures collected for Huntington's disease research
Resource: https://www.hdinhd.org/

Genes (630):
Aatk, Abat, Abca1, Abcc5, Acbd4, Ackr4, Acsl6, Acss2, Adam11, Adamts15, Adamts2, Adarb1, Adgrb1, Adnp, Agpat3, Aip, Akt1s1, Aldoc, Alpk2, Amigo1, Anapc11, Anapc2, Ank3, Ankrd13a, Ankrd24,
Ankrd34a, Ankrd52, Ap3d1, Apc2, Aph1a, Ar, Arfgap1, Arfgap2, Arhgap27, Arhgap35, Arid1a, Arid3a, Arid5a, Arl16, Arl4c, Armc5, Armc6, Arsa, Asb6, Ascl1, Asic1, Asl, Asphd2, Atcay, Atf7,
Atp1a3, Atp6v0c, Atxn2, B3galt6, B3gnt9, B4galt5, B4gat1, Bad, Baiap2, Bax, Bcat2, Bcl2l13, Bcl7a, Bicra, Bmp2k, Bola2, Bola3, Brd2, Bscl2, Btbd2, Cabp1, Cacnb3, Calr, Camk2n1, Camk4,
Camta2, Cant1, Caskin1, Cbarp, Cbfa2t2, Cbx4, Cbx5, Cbx6, Ccdc166, Ccdc63, Ccdc97, Ccnt1, Ccnt2, Cdc25a, Cdca3, Cdk4, Cdk9, Cebpb, Celf3, Cep164, Cfap184, Cfap410, Chaf1a, Chchd10, Chd2,
Chdh, Cherp, Chrm4, Ciao3, Ciart, Cish, Clec11a, Clk3, Clstn3, Cnst, Col8a2, Colgalt1, Coro1b, Coro1c, Cpt1c, Crat, Crebbp, Csdc2, Csf2ra, Csl, Csnk1d, Cwc25, Cyb5r2, Cyth3, Dap3,
Dbp, Dcaf7, Ddx11, Ddx39b, Dedd2, Derl2, Dgat1, Dgke, Diras1, Dlg4, Dmtn, Dnajc6, Dnd1, Dnpep, Dot1l, Dpf1, Dpp9, Drc5, Drd4, Dst, Dtx1, Dusp15, Dvl2, E4f1, Eef1a2,
Ehmt1, Eif1, Eif4a1, Eme2, Eml5, Enkd1, Eno2, Ensa, Epha10, Epha8, Ephb2, Eppk1, Eps8l1, Ern1, Errfi1, Evpl, Fads6, Fam171a2, Fam219b, Fam222b, Fam98c, Fbxl18, Fbxl19, Fbxl8, Fem1a,
Fgf14, Flg2, Flt3, Fndc10l, Fosb, Foxred2, Fscn1, G3bp1, Gaa, Gad1, Gad2, Gadd45g, Gapdhrt2, Garem2, Gas2l1, Gatd1, Gcn1, Gfod1, Gimap3, Git2, Glis2, Glmp, Glrx5, Glyr1, Gmppb,
Golga2, Gpn3, Gpr107, Gpr139, Gpr146, Gpr162, Gpr179, Gpsm1, Greb1, Grik3, Grik5, Grin1, Grin2a, Grin2d, Grin3a, Gspt1, Gsta13, Gusb, H4c2, H6pd, Hadh, Hapln4, Hax1, Hdac5, Hes7,
Hexim1, Hey2, Hif3a, Hinfp, Hivep3, Hnrnpm, Hnrnpu, Hnrnpul2, Homer3, Hpca, Hpcal4, Hrnr, Hsf1, Hspa8, Hsph1, Iba57, Iffo1, Ift27, Ift46, Ikzf4, Il17ra, Inafm1, Ing4, Ino80e, Inpp5e,
Iqce, Iqsec1, Iqsec3, Itfg2, Itgbl1, Izumo4, Jmjd1c, Jup, Kank3, Kcna2, Kcng4, Kcnq1ot1, Kcnt1, Kctd2, Kctd7, Kdm5b, Kif1a, Kif21b, Kif5a, Kirrel3, Kit, Klc2, Klhdc8a, Klhl35, Kmt2e,
Lamtor4, Leng1, Leng9, Lingo3, Lipe, Lmf1, Lmnb2, Lmtk3, Lpin1, Lrfn4, Lrp1, Lrrc14, Lrrc26, Lrrc38, Lrrn2, Lrtm2, Lsm11, Luzp1, Lynx1, Lyrm9, Macf1, Mafg, Malat1, Mamstr, Man2a2,
Map1a, Map2k2, Mapk1, Mapk14, Mapk8ip2, Mapk8ip3, Mapk9, Mapre1, Mapt, Mars1, Mast1, Matk, Mbd6, Mcm7, Mcmbp, Mdm4, Med13l, Med24, Med31, Meg3, Mettl23, Mfsd11, Mfsd12, Mims2, Mlf2,
Mmp14, Mob1b, Mogs, Mpp3, Mprip, Mrpl24, Msl1, mt-Co2, Mthfr, Mtss2, Mtx1, Mus81, Mxi1, Myl4, Naa50, Nacad, Nacc2, Naif1, Nalcn, Nat14, Nat8l, Nav1, Nbr1, Nckap5, Ncoa5,
Ndufs3, Neat1, Nectin4, Nefh, Nkiras2, Nlgn2, Nos1, Notch3, Nova2, Nptx1, Nr1d1, Nt5m, Ntn1, Ntrk2, Ntsr2, Nucleolin, Nudt16l1, Nudt18, Nwd2, Oaz1, Ogdh, Opa3, Oprm1, Orai3, Oxtr,
P4htm, Pacsin1, Palm, Panx1, Parm1, Pax2, Pcdhgc4, Pcid2, Pcnx3, Pcsk6, Pcyt2, Pde4b, Pde7b, Pdxk, Peg3, Penk, Pfkl, Pgd, Pgls, Pheta1, Phf23, Phf24, Phpt1, Phyhip, Pias4,
Pik3cd, Pin1rt1, Pitpnm3, Pkd1, Pla2g6, Pla2g7, Plec, Plekha6, Plin4, Plvap, Pmf1, Pmm1, Ppfia3, Ppia, Ppme1, Ppp1cc, Ppp1r12b, Ppp1r16b, Ppp1r3d, Prdx2, Prdx5, Prpf19, Prr27, Prr3, Psd2,
Psmb10, Psph, Ptdss2, Ptges2, Ptov1, Ptpn5, Ptx3, Purb, Rab26, Rab27b, Rab3a, Rabl6, Rad18, Rai1, Ranbp10, Ranbp3, Rasa4, Rbm25, Rbm4b, Rbm6, Rdh13, Rell2, Ret, Rfc5, Rhbdd3,
Rhoa, Rhobtb1, Rhof, Rhou, Rims1, Rmrp, Rnase6, Rnf157, Rnf227, Rnf41, Rph3a, Rpl18, Rps18, Rrp1b, Rsad1, Safb2, Samm50, Sbk1, Sbno2, Scn8a, Scnm1, Scrt1, Scrt2, Sdk2, Sec14l1,
Sec16a, Sec23ip, Sec24a, Sema4g, Septin9, Setd1a, Setd5, Sf1, Sfxn5, Sh3bp5l, Sh3gl1, Shank1, Shank2, Shank3, Sharpin, Shc1, Shc4, Shfl, Shisa7, Sipa1l3, Sirt7, Skor1, Sla, Slc12a5, Slc15a3,
Slc25a19, Slc25a25, Slc25a35, Slc26a9, Slc32a1, Slc35e4, Slc36a1, Slc3a2, Slc43a2, Slc4a8, Slc6a1, Slc9d1, Smpd4, Snhg11, Sntg1, Snu13, Snx21, Socs1, Sox12, Sp110, Spag9, Spata2l, Spata33, Sphk1, Sphk2,
Spib, Spic, Spn, Spring1, Sra1, Src, Srgap3, Srpk1, Srsf1, Ssh2, Ssu72, St6galnac4, Stub1, Sugp2, Susd6, Syne1, Syt11, Syt17, Syt2, Syt7, Syvn1, Taf6l, Taok2, Tarbp2, Tbc1d17,
Tbc1d24, Tbcb, Tcf4, Tchp, Tent5c, Tfap2b, Tfe3, Thap12, Thg1l, Thra, Thrap3, Tia1, Ticam1, Timm13, Tlnrd1, Tm7sf2, Tmed10, Tmem121b, Tmem143, Tmem151b, Tmtc1, Tnrc6c, Tob1, Tollip, Tom1l1,
Tomm6, Tpra1, Traf4, Traf7, Trib2, Trim26, Trim39, Trim67, Trmt112, Trmt2a, Trpc4ap, Trpc7, Trpm1, Trrap, Tspo2, Ttbk1, Ttyh1, Txlna, Txn2, Txndc11, Ubald1, Ube3a, Ubiad1, Ubxn11, Ucp2,
Unc119, Unc13a, Upf1, Uqcrq, Usp15, Usp22, Usp36, Vav2, Vdac3, Vegfa, Vwde, Wipf3, Wnk2, Wrap73, Wsb2, Wscd2, Xkr5, Xpo6, Xpo7, Xrcc6, Yju2, Zbtb4, Zcchc14, Zer1, Zfp36,
Zfta, Zic5, Zmynd8, Znrd2, Zswim4
